Gene set: CPC006 HCT116 6H-parthenolide-20.0
Species: Homo sapiens
Database: Enrichr library LINCS L1000 Chem Pert
Set type: genes differentially expressed after treatment with a drug or compound
Resource: https://clue.io/

Up-regulated or higher (134):
- CAP2 (cyclase associated actin cytoskeleton regulatory protein 2)
- LAP3 (leucine aminopeptidase 3)
- HLTF (helicase like transcription factor)
- NEUROG3 (neurogenin 3)
- KLHL21 (kelch like family member 21)
- PLXNA1 (plexin A1)
- LSM14A (LSM14A mRNA processing body assembly factor)
- MAIP1 (matrix AAA peptidase interacting protein 1)
- STIMATE (STIM activating enhancer)
- RPA1 (replication protein A1)
- APOE (apolipoprotein E)
- PHGDH (phosphoglycerate dehydrogenase)
- BABAM2 (BRISC and BRCA1 A complex member 2)
- DNAI2 (dynein axonemal intermediate chain 2)
- NFIB (nuclear factor I B)
- MRPL24 (mitochondrial ribosomal protein L24)
- MPC2 (mitochondrial pyruvate carrier 2)
- HEBP1 (heme binding protein 1)
- PTK2B (protein tyrosine kinase 2 beta)
- EPOR (erythropoietin receptor)
- HAVCR1 (hepatitis A virus cellular receptor 1)
- PMVK (phosphomevalonate kinase)
- HINT1 (histidine triad nucleotide binding protein 1)
- KNL1 (kinetochore scaffold 1)
- HNF4A (hepatocyte nuclear factor 4 alpha)
- IDS (iduronate 2-sulfatase)
- JAK3 (Janus kinase 3)
- NAXD (NAD(P)HX dehydratase)
- RAP2A (RAP2A, member of RAS oncogene family)
- EDEM3 (ER degradation enhancing alpha-mannosidase like protein 3)
- AK2 (adenylate kinase 2)
- COQ8B (coenzyme Q8B)
- MBNL1 (muscleblind like splicing regulator 1)
- ELAC2 (elaC ribonuclease Z 2)
- ADH5 (alcohol dehydrogenase 5 (class III), chi polypeptide)
- PRX (periaxin)
- DICER1 (dicer 1, ribonuclease III)
- AOX1 (aldehyde oxidase 1)
- VWA7 (von Willebrand factor A domain containing 7)
- GINS2 (GINS complex subunit 2)
- ATP2B3 (ATPase plasma membrane Ca2+ transporting 3)
- BAP1 (BRCA1 associated deubiquitinase 1)
- WASHC3 (WASH complex subunit 3)
- CD44 (CD44 molecule (IN blood group))
- ABR (ABR activator of RhoGEF and GTPase)
- MNAT1 (MNAT1 component of CDK activating kinase)
- IFI44L (interferon induced protein 44 like)
- TRIM13 (tripartite motif containing 13)
- POLD4 (DNA polymerase delta 4, accessory subunit)
- MAP2K5 (mitogen-activated protein kinase kinase 5)
- MAP2K7 (mitogen-activated protein kinase kinase 7)
- HNF4G (hepatocyte nuclear factor 4 gamma)
- GLO1 (glyoxalase I)
- C5 (complement C5)
- GYG2 (glycogenin 2)
- IFNA2 (interferon alpha 2)
- CNOT8 (CCR4-NOT transcription complex subunit 8)
- SLC35A1 (solute carrier family 35 member A1)
- GAR1 (GAR1 ribonucleoprotein)
- CASP1 (caspase 1)
- PAX8 (paired box 8)
- SASH3 (SAM and SH3 domain containing 3)
- RNF167 (ring finger protein 167)
- ALDH18A1 (aldehyde dehydrogenase 18 family member A1)
- DUSP5 (dual specificity phosphatase 5)
- ATP4B (ATPase H+/K+ transporting subunit beta)
- TLCD3A (TLC domain containing 3A)
- ARHGAP33 (Rho GTPase activating protein 33)
- B9D2 (B9 domain containing 2)
- PTPN21 (protein tyrosine phosphatase non-receptor type 21)
- P4HTM (prolyl 4-hydroxylase, transmembrane)
- CCHCR1 (coiled-coil alpha-helical rod protein 1)
- BDH2 (3-hydroxybutyrate dehydrogenase 2)
- SQOR (sulfide quinone oxidoreductase)
- ABCC6 (ATP binding cassette subfamily C member 6)
- RITA1 (RBPJ interacting and tubulin associated 1)
- COLGALT2 (collagen beta(1-O)galactosyltransferase 2)
- HCG4B (HLA complex group 4B)
- HAX1 (HCLS1 associated protein X-1)
- CNOT3 (CCR4-NOT transcription complex subunit 3)
- CDHR1 (cadherin related family member 1)
- KIF5C (kinesin family member 5C)
- PTPRF (protein tyrosine phosphatase receptor type F)
- RETREG2 (reticulophagy regulator family member 2)
- FTSJ1 (FtsJ RNA 2'-O-methyltransferase 1)
- FBP1 (fructose-bisphosphatase 1)
- KCNK1 (potassium two pore domain channel subfamily K member 1)
- RASA1 (RAS p21 protein activator 1)
- CCNL2 (cyclin L2)
- HDGFL3 (HDGF like 3)
- ERLIN1 (ER lipid raft associated 1)
- AQP1 (aquaporin 1 (Colton blood group))
- CETN1 (centrin 1)
- EIF5A (eukaryotic translation initiation factor 5A)
- COPZ2 (coat protein complex I subunit zeta 2)
- ARF3 (ARF GTPase 3)
- DNAJA3 (DnaJ heat shock protein family (Hsp40) member A3)
- RFPL2 (ret finger protein like 2)
- DUT (deoxyuridine triphosphatase)
- SOD2 (superoxide dismutase 2)
- HSP90B1 (heat shock protein 90 beta family member 1)
- NPEPL1 (aminopeptidase like 1)
- SPINK2 (serine peptidase inhibitor Kazal type 2)
- OXSR1 (oxidative stress responsive kinase 1)
- GNG5 (G protein subunit gamma 5)
- HNRNPA3 (heterogeneous nuclear ribonucleoprotein A3)
- LILRB3 (leukocyte immunoglobulin like receptor B3)
- BRAP (BRCA1 associated protein)
- DBH (dopamine beta-hydroxylase)
- DTNA (dystrobrevin alpha)
- ATOX1 (antioxidant 1 copper chaperone)
- ANKRD36BP2 (ankyrin repeat domain 36B pseudogene 2)
- EVL (Enah/Vasp-like)
- CALM3 (calmodulin 3)
- DSG2 (desmoglein 2)
- OTULINL (OTU deubiquitinase with linear linkage specificity like)
- RREB1 (ras responsive element binding protein 1)
- RBMX (RNA binding motif protein X-linked)
- CDC45 (cell division cycle 45)
- SOX11 (SRY-box transcription factor 11)
- RER1 (retention in endoplasmic reticulum sorting receptor 1)
- MPIG6B (megakaryocyte and platelet inhibitory receptor G6b)
- UTP14A (UTP14A small subunit processome component)
- EPS15 (epidermal growth factor receptor pathway substrate 15)
- CLEC7A (C-type lectin domain containing 7A)
- HBB (hemoglobin subunit beta)
- BCAT2 (branched chain amino acid transaminase 2)
- CYLD (CYLD lysine 63 deubiquitinase)
- REEP4 (receptor accessory protein 4)
- RPA2 (replication protein A2)
- CAPZA2 (capping actin protein of muscle Z-line subunit alpha 2)
- ATP8B2 (ATPase phospholipid transporting 8B2)
- HLF (HLF transcription factor, PAR bZIP family member)
- NUDT7 (nudix hydrolase 7)

Down-regulated or lower (106):
ACOX1, AGPAT1, AHR, AKAP13, AKR1C1, ALDH4A1, AMACR, ANAPC5, ANGEL2, AP3S2, API5, APOA1, APOC4, APOD, APRT, ARHGAP26, ART3, ASGR2, ASPN, ATF4, BAHCC1, BHLHE40, BLTP2, BNIP3L, BRCA2,
CACNA2D1, CALHM2, CALML5, CAPG, CARMIL1, CCDC30, CCDC33, CD209, CDC14B, CELF2, CHN2, CHRNG, COL19A1, COMT, COPS7B, COPS8, CPOX, CYLD, CYP11A1, CYP3A43, DACH1, DAXX, DCAF11, DCAF7, DCAF8,
DCP1A, DDX19A, DDX47, DLGAP1, DRAP1, DUSP3, ENDOU, ENPP1, EYA2, FDFT1, FXYD6, GPX1, GRIK3, GRM5, GTF2E2, GTF3A, GUF1, HESX1, HLA-DRA, ICAM3, IDH1, IFFO1, JADE2, KAZN, KCNA3,
KCNJ12, KIAA0509, KIAA0513, KXD1, L1CAM, LHCGR, LINC01565, LPGAT1, MAPKAPK2, MYO9B, NPR1, NRAS, OXA1L, PPP2R5D, PTPRF, RAC2, RUVBL1, SATB1, SEC63, SESN1, SMNDC1, SOX4, STAT5B, TACC2, TGFBR2,
TM4SF1, TMEM230, TNFRSF21, VAV3, YKT6, ZMYM6
